# quinidine-3191

Organism: Homo sapiens
Source: Harmonizome dataset CMAP Signatures of Differentially Expressed Genes for Small Molecules
Set type: small molecule perturbation
Association: gene-small molecule associations by differential expression of gene following small molecule perturbation
Measurement: gene expression by microarray

Increased expression (100):
GLUD2, PPARD, ARL3, MYCN, STOM, ZNF286A, SNTA1, CYTH4, PRKDC, SLC22A7, DGKB, HMOX1, PKN2, GRPR, GDNF, PAPPA2, TAC1, SLC9A5, WIF1, CD6, GPSM3, RAPGEF5, FBLN1, AQP5, TBX5,
FBXW10B, TMCC2, SCG2, TFCP2L1, AAK1, ACAN, THY1, KANSL3, BCL11A, PDHA2, DLX4, ADAM19, VGLL3, PDE6B, BIN1, PLEKHA2, ST8SIA3, DGCR5, ALPL, UGT2B28, UTS2, CAMK4, CYP4F8, GGT1, TNFSF10,
HLA-DQA1, TGFB1, SIM2, RPL35A, NCAM1, HAO2, NPVF, FYB1, CPB1, RAB6B, TSC2, CHIA, SAG, HNF1A, CCDC85B, JAKMIP2, ATXN8OS, RGS14, KCNA5, MGAT5, HYAL1, RFX3, ANPEP, SLC1A4, OLR1,
CHRNE, ZNF175, CD2, TAT, PLCL2, TGFB2, ETV4, GPR162, DNAI2, NCKIPSD, TAS2R4, MITF, MINK1, CALD1, DNAJB12, HHLA2, LMOD1, COL4A6, CCDC70, CFAP410, KIAA0040, HS3ST3A1, TRIM22, MAGEA8, SLC7A2

Decreased expression (99):
- ABHD17B (abhydrolase domain containing 17B, depalmitoylase)
- ABTB2 (ankyrin repeat and BTB domain containing 2)
- ACSF2 (acyl-CoA synthetase family member 2)
- ADCY6 (adenylate cyclase 6)
- ADM (adrenomedullin)
- ALAS1 (5'-aminolevulinate synthase 1)
- ANKFY1 (ankyrin repeat and FYVE domain containing 1)
- ARHGEF26 (Rho guanine nucleotide exchange factor 26)
- ARL15 (ARF like GTPase 15)
- BAG4 (BAG cochaperone 4)
- C8ORF60
- CADPS2 (calcium dependent secretion activator 2)
- CD302 (CD302 molecule)
- CGREF1 (cell growth regulator with EF-hand domain 1)
- CHRM3 (cholinergic receptor muscarinic 3)
- CIRSR (corepressor of RBPJ and splicing regulator)
- CNKSR1 (connector enhancer of kinase suppressor of Ras 1)
- CYP20A1 (cytochrome P450 family 20 subfamily A member 1)
- DZANK1 (double zinc ribbon and ankyrin repeat domains 1)
- EDAR (ectodysplasin A receptor)
- EMSY (EMSY transcriptional repressor, BRCA2 interacting)
- F8 (coagulation factor VIII)
- FAM131A (family with sequence similarity 131 member A)
- FBXW7 (F-box and WD repeat domain containing 7)
- FPGS (folylpolyglutamate synthase)
- FRS2 (fibroblast growth factor receptor substrate 2)
- GBP2 (guanylate binding protein 2)
- GPATCH3 (G-patch domain containing 3)
- GTPBP2 (GTP binding protein 2)
- HIRA (histone cell cycle regulator)
- HNRNPA3P1 (heterogeneous nuclear ribonucleoprotein A3 pseudogene 1)
- IFT22 (intraflagellar transport 22)
- INCENP (inner centromere protein)
- ITGA3 (integrin subunit alpha 3)
- ITPKB (inositol-trisphosphate 3-kinase B)
- JOSD1 (Josephin domain containing 1)
- KBTBD11 (kelch repeat and BTB domain containing 11)
- KCTD7 (potassium channel tetramerization domain containing 7)
- KIF13A (kinesin family member 13A)
- KLHL26 (kelch like family member 26)
- LHX1 (LIM homeobox 1)
- LOC390998
- LRRC37A3 (leucine rich repeat containing 37 member A3)
- LYRM9 (LYR motif containing 9)
- LYZ (lysozyme)
- MAFB (MAF bZIP transcription factor B)
- MAMLD1 (mastermind like domain containing 1)
- MBTD1 (mbt domain containing 1)
- MC1R (melanocortin 1 receptor)
- MCOLN3 (mucolipin TRP cation channel 3)
- MDM4 (MDM4 regulator of p53)
- MED9 (mediator complex subunit 9)
- MPO (myeloperoxidase)
- MTERF4 (mitochondrial transcription termination factor 4)
- MTNAP1 (mitochondrial nucleoid associated protein 1)
- MYBBP1A (MYB binding protein 1a)
- MYL5 (myosin light chain 5)
- OR7E156P (olfactory receptor family 7 subfamily E member 156 pseudogene)
- OR7E47P (olfactory receptor family 7 subfamily E member 47 pseudogene)
- PACS1 (phosphofurin acidic cluster sorting protein 1)
- PCSK7 (proprotein convertase subtilisin/kexin type 7)
- PITX2 (paired like homeodomain 2)
- PLA2G15 (phospholipase A2 group XV)
- PLXNA3 (plexin A3)
- PPIP5K1 (diphosphoinositol pentakisphosphate kinase 1)
- PRR4 (proline rich 4)
- PRRG4 (proline rich and Gla domain 4)
- PTPRE (protein tyrosine phosphatase receptor type E)
- PYCR3 (pyrroline-5-carboxylate reductase 3)
- QSER1 (glutamine and serine rich 1)
- RAB11FIP5 (RAB11 family interacting protein 5)
- RAD54L2 (RAD54 like 2)
- RPGR (retinitis pigmentosa GTPase regulator)
- SCAMP5 (secretory carrier membrane protein 5)
- SEMA4D (semaphorin 4D)
- SH2D4A (SH2 domain containing 4A)
- SLC25A22 (solute carrier family 25 member 22)
- SNAPC2 (small nuclear RNA activating complex polypeptide 2)
- SRGN (serglycin)
- STK16 (serine/threonine kinase 16)
- TAP1 (transporter 1, ATP binding cassette subfamily B member)
- TCTA (T cell leukemia translocation altered)
- TET3 (tet methylcytosine dioxygenase 3)
- TFAP4 (transcription factor AP-4)
- TFRC (transferrin receptor)
- THRAP3 (thyroid hormone receptor associated protein 3)
- TMPRSS3 (transmembrane serine protease 3)
- TNRC6B (trinucleotide repeat containing adaptor 6B)
- TRAF6 (TNF receptor associated factor 6)
- TRPM4 (transient receptor potential cation channel subfamily M member 4)
- TUBA3C (tubulin alpha 3c)
- VPS50 (VPS50 subunit of EARP/GARPII complex)
- ZBTB6 (zinc finger and BTB domain containing 6)
- ZNF324 (zinc finger protein 324)
- ZNF34 (zinc finger protein 34)
- ZNF35 (zinc finger protein 35)
- ZNF573 (zinc finger protein 573)
- ZNF586 (zinc finger protein 586)
- ZNF74 (zinc finger protein 74)
